Cell-essential genes in HEL
Homo sapiens, BioGRID ORCS

Cells: HEL (Erythroleukemia Cell Line)
Setup: Timecourse, 10 Doublings
Phenotype: cell proliferation
Library: CRISPRn phosphatase domain library (Vakoc, 2022) (CRISPRn, knockout, Cas9)
Format: Pool, negative selection
Genes scored: 217
Analysis: Log2 Fold Change (L2FC)
Hit criterion: Score.1 (Log2FC) < -1.25
Study: Polyanskaya SA (2022), PMID 35021089

Hits (18):
- PTPMT1 (protein tyrosine phosphatase mitochondrial 1): Log2FC -4.61
- PPP4C (protein phosphatase 4 catalytic subunit): Log2FC -4.12
- PMM2 (phosphomannomutase 2): Log2FC -4.08
- SSU72 (SSU72 homolog, RNA polymerase II CTD phosphatase): Log2FC -3.98
- PLPP6 (phospholipid phosphatase 6): Log2FC -3.62
- PTPN11 (protein tyrosine phosphatase non-receptor type 11): Log2FC -3.54
- PPP1CB (protein phosphatase 1 catalytic subunit beta): Log2FC -3.31
- TIMM50 (translocase of inner mitochondrial membrane 50): Log2FC -3.25
- RNGTT (RNA guanylyltransferase and 5'-phosphatase): Log2FC -2.92
- SACM1L (SAC1 like phosphatidylinositide phosphatase): Log2FC -2.74
- PPP2CA (protein phosphatase 2 catalytic subunit alpha): Log2FC -2.67
- CTDSPL2 (CTD small phosphatase like 2): Log2FC -2.64
- PPP6C (protein phosphatase 6 catalytic subunit): Log2FC -2.19
- PNKP (polynucleotide kinase 3'-phosphatase): Log2FC -1.64
- CTDP1 (CTD phosphatase 1): Log2FC -1.42
- PTPRD (protein tyrosine phosphatase receptor type D): Log2FC -1.41
- PTPN23 (protein tyrosine phosphatase non-receptor type 23): Log2FC -1.27
- PPM1G (protein phosphatase, Mg2+/Mn2+ dependent 1G): Log2FC -1.27
